Gene list: GENES_CORRELATED_WITH_SHOC2_DEPENDENCY
Species: Homo sapiens
Database: MSigDB 2026.2.Hs, computational perturbation signatures
Description: Genes correlated with the sensitivity to CRISPR knockdown of gene SHOC2. The procedure to generate this gene set is as follows: we began by generating a CRISPR sensitivity vector using the negative relative cell viability readouts from the DepMap CRISPR screen (release 25Q3, Broad Institute) for gene SHOC2. We aligned this dependency data with DepMap global mRNA expression data (CCLE mRNA, release 25Q3), retaining only the 1,106 cell lines present in both datasets. The overlapping samples were randomly partitioned into a Training Set (66%) and a Test Set (34%). Using an information-theoretic association metric, we quantified the association between the CRISPR dependency target and the mRNA expression of every gene in the training set. This process ranked genes based on how closely their expression aligned with the specific gene SHOC2 CRISPR dependency. Subsequently, we performed a gene set optimization procedure. Using varying numbers of the top-ranked genes we constructed candidate gene signatures. We then computed the association of their ssGSEA-derived enrichment scores against the CRISPR target, and identified the gene set size that maximized the association score in the training data. This procedure defined the final genetic perturbation-based gene set for gene SHOC2. Finally, we validated the gene set against the target in the test set to ensure it exceeded a minimum association threshold (0.20).

Members (60):
ACTR8, ADAMTS7, ARHGEF40, AVEN, CLIP2, CLTA, CMKLR1, CNN2, COL3A1, CREB3L1, CYBRD1, DECR1, DOK1, EMP3, FCGRT, FILIP1L, FOXN3, GLIPR2, GNAI2, HPS1, IQGAP2, LIX1L, MAP4, MROH8, MSRA,
NICN1, PARP3, PDGFRB, PLEKHO2, PML, PTGER2, PTGIR, PXK, RASSF1, RECK, RHOA, RHOG, RILPL2, RSU1, S100A4, SEC11A, SH3BGRL, SLC39A3, ST3GAL2, TGFB1, TIPE1, TLN1, TMEM119, TNFRSF1B, TPM4,
UBA7, UROS, USP4, VTI1A, VTN, WASHC2C, ZC4H2, ZDHHC2, ZFP36L2, ZYX
